compound-e
Homo sapiens, Harmonizome dataset LINCS L1000 CMAP Chemical Perturbation Consensus Signatures

Set type: small molecule perturbation
Association: gene-small molecule associations by differential expression of gene following small molecule perturbation
Measurement: gene expression by L1000 assay

Decreased expression (4):
- HSPA8 (heat shock protein family A (Hsp70) member 8)
- WASF3 (WASP family member 3)
- NUDT9 (nudix hydrolase 9)
- PUF60 (poly(U) binding splicing factor 60)
